# HC 030031

Organism: Homo sapiens
Source: Enrichr library Proteomics Drug Atlas 2023
Set type: proteins whose abundance changes after treatment with a compound
Resource: https://www.nature.com/articles/s41587-022-01539-0

Up-regulated or higher (147):
- F3 (coagulation factor III, tissue factor)
- NR2F1 (nuclear receptor subfamily 2 group F member 1)
- DMD (dystrophin)
- PROSER3 (proline and serine rich 3)
- H3C1 (H3 clustered histone 1)
- KLHL20 (kelch like family member 20)
- APOB (apolipoprotein B)
- FGF2 (fibroblast growth factor 2)
- BCAR3 (BCAR3 adaptor protein, NSP family member)
- CDK11A (cyclin dependent kinase 11A)
- CMPK2 (cytidine/uridine monophosphate kinase 2)
- POP5 (POP5 ribonuclease P/MRP subunit)
- PPARD (peroxisome proliferator activated receptor delta)
- ANKRD40 (ankyrin repeat domain 40)
- NPNT (nephronectin)
- TNFRSF21 (TNF receptor superfamily member 21)
- AASDH (aminoadipate-semialdehyde dehydrogenase)
- GPATCH3 (G-patch domain containing 3)
- DERPC (DERPC proline and glycine rich nuclear protein)
- LOXL2 (lysyl oxidase like 2)
- ZNF624 (zinc finger protein 624)
- SLC30A5 (solute carrier family 30 member 5)
- RBKS (ribokinase)
- FUNDC1 (FUN14 domain containing 1)
- SLC4A3 (solute carrier family 4 member 3)
- ALS2CL (ALS2 C-terminal like)
- PLEKHN1 (pleckstrin homology domain containing N1)
- UGCG (UDP-glucose ceramide glucosyltransferase)
- IFT80 (intraflagellar transport 80)
- BCLAF3 (BCLAF1 and THRAP3 family member 3)
- GPN2 (GPN-loop GTPase 2)
- HOXB8 (homeobox B8)
- JMJD4 (jumonji domain containing 4)
- TNFRSF6B (TNF receptor superfamily member 6b)
- KDM4D (lysine demethylase 4D)
- BCORL1 (BCL6 corepressor like 1)
- TC2N (tandem C2 domains, nuclear)
- DHRS3 (dehydrogenase/reductase 3)
- CCSAP (centriole, cilia and spindle associated protein)
- POLH (DNA polymerase eta)
- ALDH1A1 (aldehyde dehydrogenase 1 family member A1)
- ETS1 (ETS proto-oncogene 1, transcription factor)
- COX16 (cytochrome c oxidase assembly factor COX16)
- PLEKHA8 (pleckstrin homology domain containing A8)
- SH3RF2 (SH3 domain containing ring finger 2)
- JAK2 (Janus kinase 2)
- ZNHIT3 (zinc finger HIT-type containing 3)
- TFAP4 (transcription factor AP-4)
- RIBC2 (RIB43A domain with coiled-coils 2)
- ZNF14 (zinc finger protein 14)
- B4GAT1 (beta-1,4-glucuronyltransferase 1)
- BLOC1S4 (biogenesis of lysosomal organelles complex 1 subunit 4)
- MRPS18A (mitochondrial ribosomal protein S18A)
- CAMTA2 (calmodulin binding transcription activator 2)
- REV1 (REV1 DNA directed polymerase)
- TRMT44 (tRNA methyltransferase 44 homolog)
- NRIP1 (nuclear receptor interacting protein 1)
- HACE1 (HECT domain and ankyrin repeat containing E3 ubiquitin protein ligase 1)
- SLC2A13 (solute carrier family 2 member 13)
- PDGFRL (platelet derived growth factor receptor like)
- SLC16A6 (solute carrier family 16 member 6)
- ADM (adrenomedullin)
- KCNAB2 (potassium voltage-gated channel subfamily A regulatory beta subunit 2)
- OTUB2 (OTU deubiquitinase, ubiquitin aldehyde binding 2)
- BTBD3 (BTB domain containing 3)
- PTBP1 (polypyrimidine tract binding protein 1)
- SIKE1 (suppressor of IKBKE 1)
- FAM234B (family with sequence similarity 234 member B)
- TOP1MT (DNA topoisomerase I mitochondrial)
- RELCH (RAB11 binding and LisH domain, coiled-coil and HEAT repeat containing)
- PHLPP2 (PH domain and leucine rich repeat protein phosphatase 2)
- SLC67A1 (solute carrier family 67 member 1)
- SERPINE1 (serpin family E member 1)
- MTR (5-methyltetrahydrofolate-homocysteine methyltransferase)
- ALG10B (ALG10 alpha-1,2-glucosyltransferase B)
- RPUSD1 (RNA pseudouridine synthase domain containing 1)
- RITA1 (RBPJ interacting and tubulin associated 1)
- TCF7 (transcription factor 7)
- ICAM1 (intercellular adhesion molecule 1)
- GRAMD2B (GRAM domain containing 2B)
- ZNF275 (zinc finger protein 275)
- MT2A (metallothionein 2A)
- ARHGEF10L (Rho guanine nucleotide exchange factor 10 like)
- CLCN6 (Cl-/H+ antiporter 6)
- SLC30A3 (solute carrier family 30 member 3)
- SRPX (sushi repeat containing protein X-linked)
- RNF138 (ring finger protein 138)
- BBS2 (Bardet-Biedl syndrome 2)
- PHF1 (PHD finger protein 1)
- GREB1L (GREB1 like retinoic acid receptor coactivator)
- CCN2 (cellular communication network factor 2)
- NNT (nicotinamide nucleotide transhydrogenase)
- SGMS2 (sphingomyelin synthase 2)
- MARCHF6 (membrane associated ring-CH-type finger 6)
- FIZ1 (FLT3 interacting zinc finger 1)
- KCTD6 (potassium channel tetramerization domain containing 6)
- METTL18 (methyltransferase 18, RPL3 N3(tau)-histidine)
- TTPA (alpha tocopherol transfer protein)
- TREX1 (three prime repair exonuclease 1)
- DCLRE1A (DNA cross-link repair 1A)
- RAB27B (RAB27B, member RAS oncogene family)
- IRF9 (interferon regulatory factor 9)
- TBC1D31 (TBC1 domain family member 31)
- ALDH1A2 (aldehyde dehydrogenase 1 family member A2)
- FCHO1 (FCH and mu domain containing endocytic adaptor 1)
- ZMYND19 (zinc finger MYND-type containing 19)
- SAMD4A (sterile alpha motif domain containing 4A)
- BMP8A (bone morphogenetic protein 8a)
- TMEM184B (transmembrane protein 184B)
- BBS4 (Bardet-Biedl syndrome 4)
- QSOX1 (quiescin sulfhydryl oxidase 1)
- RXRA (retinoid X receptor alpha)
- GMNN (geminin DNA replication inhibitor)
- ZNF236 (zinc finger protein 236)
- SMPD1 (sphingomyelin phosphodiesterase 1)
- GMEB2 (glucocorticoid modulatory element binding protein 2)
- AKAP12 (A-kinase anchoring protein 12)
- HS3ST1 (heparan sulfate-glucosamine 3-sulfotransferase 1)
- HOXA10 (homeobox A10)
- TFAP2A (transcription factor AP-2 alpha)
- DONSON (DNA replication fork stabilization factor DONSON)
- PRAG1 (PEAK1 related, kinase-activating pseudokinase 1)
- ZNF536 (zinc finger protein 536)
- ELAC1 (elaC ribonuclease Z 1)
- MMACHC (metabolism of cobalamin associated C)
- SMAD3 (SMAD family member 3)
- PARP16 (poly(ADP-ribose) polymerase family member 16)
- MLPH (melanophilin)
- AGAP1 (ArfGAP with GTPase domain, ankyrin repeat and PH domain 1)
- SEMA7A (semaphorin 7A (JohnMiltonHagen blood group))
- DOLK (dolichol kinase)
- SHROOM1 (shroom family member 1)
- MUC16 (mucin 16, cell surface associated)
- GRHL1 (grainyhead like transcription factor 1)
- ADGRF1 (adhesion G protein-coupled receptor F1)
- TOX2 (TOX high mobility group box family member 2)
- RAD52 (RAD52 DNA repair protein)
- TRAF3IP2 (TRAF3 interacting protein 2)
- LYSMD1 (LysM domain containing 1)
- BMP4 (bone morphogenetic protein 4)
- ALDH1A3 (aldehyde dehydrogenase 1 family member A3)
- KIAA0513 (KIAA0513)
- RXRG (retinoid X receptor gamma)
- TNFRSF12A (TNF receptor superfamily member 12A)
- WNT16 (Wnt family member 16)
- GRAMD1A (GRAM domain containing 1A)
- ZDHHC6 (zDHHC palmitoyltransferase 6)

Down-regulated or lower (147):
- NLRC3 (NLR family CARD domain containing 3)
- AHR (aryl hydrocarbon receptor)
- APOBEC3G (apolipoprotein B mRNA editing enzyme catalytic subunit 3G)
- MREG (melanoregulin)
- ENO1 (enolase 1)
- CD9 (CD9 molecule)
- HSPG2 (heparan sulfate proteoglycan 2)
- MNT (MAX network transcriptional repressor)
- ZNF354B (zinc finger protein 354B)
- PDSS2 (decaprenyl diphosphate synthase subunit 2)
- LMAN2 (lectin, mannose binding 2)
- MR1 (major histocompatibility complex, class I-related)
- CNPY2 (canopy FGF signaling regulator 2)
- SNX7 (sorting nexin 7)
- SIGMAR1 (sigma receptor chaperone 1)
- TCTN2 (tectonic family member 2)
- SLC27A3 (solute carrier family 27 member 3)
- OGFOD3 (2-oxoglutarate and iron dependent oxygenase domain containing 3)
- SYK (spleen associated tyrosine kinase)
- STK16 (serine/threonine kinase 16)
- BAIAP2 (BAR/IMD domain containing adaptor protein 2)
- DNAH9 (dynein axonemal heavy chain 9)
- CASKIN1 (CASK interacting protein 1)
- PCSK9 (proprotein convertase subtilisin/kexin type 9)
- SELENOH (selenoprotein H)
- DIABLO (diablo IAP-binding mitochondrial protein)
- LASP1 (LIM and SH3 protein 1)
- MCFD2 (multiple coagulation factor deficiency 2, ER cargo receptor complex subunit)
- CHAC2 (ChaC glutathione specific gamma-glutamylcyclotransferase 2)
- ADPRH (ADP-ribosylarginine hydrolase)
- NDST1 (N-deacetylase and N-sulfotransferase 1)
- PARD6G (par-6 family cell polarity regulator gamma)
- PEX19 (peroxisomal biogenesis factor 19)
- SSR4 (signal sequence receptor subunit 4)
- ZC3H12A (zinc finger CCCH-type containing 12A)
- TSPAN31 (tetraspanin 31)
- FBXL15 (F-box and leucine rich repeat protein 15)
- ZNF600 (zinc finger protein 600)
- JAG1 (jagged canonical Notch ligand 1)
- PTTG1IP (PTTG1 interacting protein)
- CIB1 (calcium and integrin binding 1)
- TCOF1 (treacle ribosome biogenesis factor 1)
- PFDN4 (prefoldin subunit 4)
- OGFOD2 (2-oxoglutarate and iron dependent oxygenase domain containing 2)
- NENF (neudesin neurotrophic factor)
- TMEM135 (transmembrane protein 135)
- NAGPA (N-acetylglucosamine-1-phosphodiester alpha-N-acetylglucosaminidase)
- PLCD1 (phospholipase C delta 1)
- MANEA (mannosidase endo-alpha)
- TTC17 (tetratricopeptide repeat domain 17)
- PGGHG (protein-glucosylgalactosylhydroxylysine glucosidase)
- LMF1 (lipase maturation factor 1)
- TSPOAP1 (TSPO associated protein 1)
- ACTN4 (actinin alpha 4)
- BCL9 (BCL9 transcription coactivator)
- SPCS1 (signal peptidase complex subunit 1)
- IRF6 (interferon regulatory factor 6)
- MYL6 (myosin light chain 6)
- CALU (calumenin)
- UBE2L6 (ubiquitin conjugating enzyme E2 L6)
- CCDC167 (coiled-coil domain containing 167)
- RNF17 (ring finger protein 17)
- WDR83 (WD repeat domain 83)
- THAP9 (THAP domain containing 9)
- LGALS1 (galectin 1)
- CDKN3 (cyclin dependent kinase inhibitor 3)
- FOXRED2 (FAD dependent oxidoreductase domain containing 2)
- NEBL (nebulette)
- MYL3 (myosin light chain 3)
- SYTL2 (synaptotagmin like 2)
- MIF (macrophage migration inhibitory factor)
- FSD1L (fibronectin type III and SPRY domain containing 1 like)
- SERPINI1 (serpin family I member 1)
- GPAT4 (glycerol-3-phosphate acyltransferase 4)
- RWDD2A (RWD domain containing 2A)
- GLRX (glutaredoxin)
- BSPRY (B-box and SPRY domain containing)
- PIAS3 (protein inhibitor of activated STAT 3)
- ZFP30 (ZFP30 zinc finger protein)
- UPF3A (UPF3A regulator of nonsense mediated mRNA decay)
- UBQLN2 (ubiquilin 2)
- GCSH (glycine cleavage system protein H)
- DDAH2 (DDAH family member 2, ADMA-independent)
- EIF4EBP1 (eukaryotic translation initiation factor 4E binding protein 1)
- PCBD2 (pterin-4 alpha-carbinolamine dehydratase 2)
- TM2D3 (TM2 domain containing 3)
- FTH1 (ferritin heavy chain 1)
- BORCS5 (BLOC-1 related complex subunit 5)
- OSCP1 (organic solute carrier partner 1)
- RAB36 (RAB36, member RAS oncogene family)
- MKX (mohawk homeobox)
- MIEN1 (migration and invasion enhancer 1)
- SGTB (small glutamine rich tetratricopeptide repeat co-chaperone beta)
- TSEN15 (tRNA splicing endonuclease subunit 15)
- SEZ6L2 (seizure related 6 homolog like 2)
- TMSB10 (thymosin beta 10)
- DAP (death associated protein)
- MYO15A (myosin XVA)
- PSEN2 (presenilin 2)
- CES2 (carboxylesterase 2)
- DNAH5 (dynein axonemal heavy chain 5)
- AZGP1 (alpha-2-glycoprotein 1, zinc-binding)
- CD82 (CD82 molecule)
- ALG11 (ALG11 alpha-1,2-mannosyltransferase)
- GPR179 (G protein-coupled receptor 179)
- CSTF2 (cleavage stimulation factor subunit 2)
- CLCN3 (Cl-/H+ antiporter 3)
- TTN (titin)
- FAM241B (family with sequence similarity 241 member B)
- LSM1 (LSM1 homolog, mRNA degradation associated)
- ACVR1B (activin A receptor type 1B)
- ANO8 (anoctamin 8)
- MXRA7 (matrix remodeling associated 7)
- PEF1 (penta-EF-hand domain containing 1)
- WDR24 (WD repeat domain 24)
- EPN3 (epsin 3)
- BAK1 (BCL2 antagonist/killer 1)
- WWC3 (WWC family member 3)
- COMMD8 (COMM domain containing 8)
- CALM2 (calmodulin 2)
- PIP5K1A (phosphatidylinositol-4-phosphate 5-kinase type 1 alpha)
- ADCK1 (aarF domain containing kinase 1)
- DEGS1 (delta 4-desaturase, sphingolipid 1)
- NAA38 (N-alpha-acetyltransferase 38, NatC auxiliary subunit)
- BID (BH3 interacting domain death agonist)
- HEXD (hexosaminidase D)
- BRSK2 (BR serine/threonine kinase 2)
- PRMT8 (protein arginine methyltransferase 8)
- NOTCH3 (notch receptor 3)
- SEMA6B (semaphorin 6B)
- SYNE4 (spectrin repeat containing nuclear envelope family member 4)
- CRELD2 (CRELD disulfide isomerase 2)
- B3GALNT1 (beta-1,3-N-acetylgalactosaminyltransferase 1 (Globoside blood group))
- KLHL22 (kelch like family member 22)
- PKM (pyruvate kinase M1/2)
- ARG2 (arginase 2)
- PRR5 (proline rich 5)
- TMEM65 (transmembrane protein 65)
- ARHGDIB (Rho GDP dissociation inhibitor beta)
- ZNF480 (zinc finger protein 480)
- GFOD1 (Gfo/Idh/MocA-like oxidoreductase domain containing 1)
- BTBD9 (BTB domain containing 9)
- DDTL (D-dopachrome tautomerase like)
- TMEM40 (transmembrane protein 40)
- NUCB2 (nucleobindin 2)
- DBI (diazepam binding inhibitor, acyl-CoA binding protein)
- ZDHHC18 (zDHHC palmitoyltransferase 18)
